Organism: Homo sapiens
Source: Enrichr library LINCS L1000 Chem Pert
Set type: genes differentially expressed after treatment with a drug or compound
Resource: https://clue.io/

Up-regulated or higher (172):
PAPPA2, PROS1, CALM1, ALDH3A1, EI24, CLDN7, AKT1, PTK2B, CD163, PPP2R5D, APBB2, COL1A1, GRIN1, FAM50B, FMO2, CCDC177, ERBB3, CINP, P2RX5, CDC25A, FAS, ANXA9, C6orf62, ITPR2, SPAG7,
PIN1P1, AOX1, AKR1C3, C1QA, HSPH1, ACTL7A, CEP104, TOR1A, DNPH1, VCAM1, SLC25A4, CCDC22, CALM3, KIF18B, B3GALT4, BAP1, FRS2, DPT, CARMIL1, GK, ZNF274, PSME2, DNAJC15, GAR1, ST6GALNAC2,
FBXO24, AHNAK, ABCA5, HLA-DRA, GHR, PNP, NUBP2, CDKN2D, DKC1, APLNR, ATP6V0A2, TCP10L3, C1QB, KDM6A, CACNA1D, ACOX1, AGPAT1, RASA1, ADO, GINS2, CHIC2, RAB3GAP2, CTNNA1, EHD4, MIF,
FZR1, ARHGAP6, TEDC2, AK2, CD8A, SLC35F6, SDHAF3, ITCH, CHERP, DKK3, DHRS9, AQP1, KCNK10, SRCAP, NFIB, DGCR8, ZNF862, CCND2, BICD2, KCTD14, FGFR4, CNPPD1, GP9, PPP6R1, DNAJB2,
CA9, PHKB, CDK10, NUDCD3, EPS8L1, BRCA2, ELK1, DHRS12, PGM1, CIB2, BNC2, ANGPTL2, HCG4B, DPY19L2P2, ZNF586, DR1, KIAA0319L, CTAG2, AP1M2, CYP27A1, TAF7L, CDC14B, C6orf120, ALMS1, TNFRSF4,
ARID1A, NT5DC2, EHD1, CYP1B1, ARRB2, AAK1, ESR1, DNAH6, ACRV1, BCL7C, WASHC3, FEZ2, ARID5B, COPZ2, GALR2, CACNA1I, TLL2, DAG1, EPB41L1, IQGAP1, NSUN6, GNAS, ENPP1, HADHA, BABAM2,
GOLGA1, MAP3K4, PID1, PPP1R3D, PDE3B, FBL, ARL4C, BMP15, KNOP1, CLN5, IL6ST, TAF1A, MELK, ASS1, ANXA11, HOXA11, ERG, MTERF3, IL16, CD86, CYP39A1, SMC1A

Down-regulated or lower (207):
BTF3, ITCH, MINAR1, DGCR6L, OGT, PPP1CA, TBC1D16, SPICE1, NR2F6, ICAM3, ID4, CPA2, BLCAP, CHD7, NRSN2, IQGAP1, HDAC6, CCL5, ALG12, ATRX, CD24, CTSE, BCR, MSH6, ID3,
CD52, NRF1, ATP2A3, ADRB3, HUWE1, IGFBP1, GJB5, SH3BP5, CD81, LGI1, GFAP, CD247, CALY, BAD, BOP1, ALMS1, COX7C, IL22RA1, CDC14A, LPCAT4, USP14, HSD17B11, BAZ2A, HAX1, BMP3,
EP300, STAT5B, C2CD2, CLN3, PDZK1, IKBKB, CDK6, COA1, OR1A2, TBC1D1, BIRC2, PCLAF, ANKRD12, ABCC6, BUB1, CHRNG, ADSL, ATMIN, CA4, CCT8L2, GFI1B, CCDC81, NRTN, CEP76, AARSD1,
DMAC2L, HGF, ADAR, NAV2, C6orf62, BRD3OS, DCK, CREB1, TPI1, PREPL, CNPY2, RFX5, MFSD1, ASGR1, HEMK1, ALX3, ATRAID, RNMT, ANK2, AKIRIN2-AS1, DLEC1, CLTB, CD33, ATF4, ALOX5AP,
PMM2, TOX4, NPAS2, BICD2, HBB, CYB5B, AGER, CHN2, TAF6, CROCCP3, TIMM17B, CRKL, HOXA6, PODNL1, AKT3, ANKRD2, ASPN, AURKA, CAD, BABAM2, DENR, TMEM132A, CCDC91, HPCAL4, PSMB1,
FAM53B, CCZ1, DUSP4, BBS10, RITA1, SNHG32, WDR83OS, PTGDR, GABPA, FAM131B, DICER1, DAXX, ASB9, AASDHPPT, EPRS1, AMMECR1, MVB12B, IL1A, MYL9, AOX1, GLOD4, LOC100287387, AKR1A1, APC2, CNOT7,
ATXN2, EHMT1, PPAN, GLRX5, PAK4, VENTXP1, NPRL2, EYA2, APRT, FOXG1, ASAP3, CYP1A1, WSB1, ACVR1, JPT2, TBL1Y, ATXN3, ADCY2, NTRK2, NUP133, ATP13A1, ZNF3, DNAJC6, TCF12, EIF5B,
OXSM, MCTS1, TMEM258, BLK, ATP6V0E1, UQCRC2, NRCAM, NRXN1, CAMK2G, KDSR, TOP2A, PRKAR1B, CDC14B, ARHGAP25, TMEM94, ARL3, HDC, BFAR, PSTPIP1, CREBZF, ABCE1, MEP1A, AMIGO2, EIF3M, BCL6,
KNL1, ATP8A1, GNAT1, ANP32A, CD40, ARL2BP, MYOZ1

Set: CPC013 ASC 24H-trichostatin a-10.0
